Organism: Homo sapiens
Source: Enrichr library L1000 Kinase and GPCR Perturbations
Set type: genes differentially expressed after knockdown, knockout, mutation or overexpression of the named gene
Resource: https://clue.io/

Up-regulated or higher (300):
AAK1 ABCA2 ACKR5 ACOT7 ADAM10 ADAM15 ADM2 ADRB1 AKT2 ALDOAP2 ALK ALOXE3 AMHR2 ANKMY1 ANKRD12 ANKS1B ANKZF1 ARAP1 ATF6B ATP8B2 AVPR1A BAD BAIAP2L2 BTNL3 BTRC
BYSL C2CD3 C5AR2 CABP5 CADM4 CAPN5 CASP8 CBFA2T2 CBX2 CCDC106 CCN1 CCN2 CDH7 CDKN2D CEACAM3 CEP131 CEP152 CEP192 CEP250 CFAP74 CHRNB4 CIB2 CIRSR CLCN2 CPLANE2
CROCC CSF1 CSNK1D CUL7 CYB561 CYP2U1 DAB1 DALRD3 DCAKD DCHS2 DHPS DHX57 DKFZP434A062 DLX6 DNAAF1 DNAH6 DNAJC4 DOC2B DOCK5 DRC3 DTNB EDA2R EDN2 EFNA5 EPS15L1
ERC1 ESRRA EXTL3 FAM76A FFAR3 FGF22 FGF23 FGF6 FLJ11292 FLJ20712 FMNL1 FOXP3 FSCN2 FSTL4 GABRG3 GBX1 GJB3 GLP1R GNB1L GNB5 GNL3LP1 GPATCH3 GPR31 GPR35 GPR45
GPR68 GPR75 GRIK5 GRK1 GRK2 GTF2A1 GUCA1B HDAC6 HES2 HIVEP3 HOOK2 HOXB1 HRC HS3ST3B1 IBA57 IER5 IFNA21 IFNA6 IGH IGHG1 IGLV6-57 IKBKB IL12A IL17A IL1A
IL21 IL22 ILF3 INPP1 IQCK ITPK1 KANSL3 KAT2A KAT8 KBTBD2 KCNB2 KCNJ13 KDM4A KDM8 KIF25-AS1 KIR2DL1 KIR2DL4 KIR2DS1 KLHL28 KLHL35 KRT33B KRT37 KRT75 KXD1 L3MBTL1
LFNG LILRB3 LILRB5 LINC02249 LOC100129648 LOC100131510 LOC100287483 LOC284244 LOC646934 LPAL2 LRCH1 LUZP1 LUZP2 LZTS1 MAD1L1 MAP3K6 MAPK11 MAPK8IP1 MARK2 MAST1 MAST2 MAU2 METTL25B METTL3 MGAT5
MGC2752 MKRN3 MMP24 MOGS MPIG6B MTNR1B MVB12B NABP1 NECAB3 NENF NEUROD4 NEUROG1 NFIL3 NGDN NIPBL NOS1 NPPA NPTXR NR1I2 NRG2 OBSCN OGFOD3 OR52A1 OSBPL10 OSBPL7
OTUB1 OTUB2 OXT PAK4 PARP3 PAX1 PAX3 PDE11A PDE1C PHAF1 PIGB PLCB3 PLCH1 PLCH2 PODXL2 PPFIA3 PPME1 PRAMEF12 PRELID3A PSG1 PSG11 PTPN22 QTGAL RAB28 RAB35
RAB3D RALGAPA1 RALGDS RAPSN RARB REEP2 RFX3 RGS12 RIN3 RPS28 RUNX2 SAA3P SCCPDH SEMA4F SEMA4G SH2B1 SIN3B SLC12A4 SLC15A1 SLC25A10 SLC49A3 SLC6A11 SLCO1A2 SLTM SMCHD1
SMIM7 SNRNP35 SP2 SPAG8 SPATA6L SPIDR SRSF11 SSX5 STMN3 SYDE1 SYT2 TAF6L TAS2R14 TBCD TCHH TEDAR TEKT2 TEX13B THAP3 THAP4 TICAM1 TLX2 TMEM120B TMEM161A TMEM212
TNKS TPP2 TRAPPC6A TRPV5 TUB TUBGCP2 TUBGCP3 TUT4 UNC5C URB1 VWA7 WNT11 WNT8B WSCD2 ZBTB7B ZFAND3 ZFPL1 ZFYVE9 ZHX3 ZIC4 ZKSCAN5 ZNF3 ZNF318 ZNF79 ZNF839

Down-regulated or lower (300):
ACSL6, ADCY6, AGL, AKAP10, AKAP3, ALAD, ANAPC10, ANKRD7, AOC2, APOC4, ARK2N, ARR3, ASIC3, ASMT, ATP6V1C1, ATP6V1D, AUNIP, AZGP1P1, BAZ1B, BCAP29, BCKDHB, BFSP2, BMP10, BOK, BRD7,
BTBD7, BTC, BTD, C1orf159, CACNA1I, CAMSAP1, CASP8AP2, CCL16, CCNJL, CD28, CDC14A, CDC25A, CDH22, CEBPE, CEP97, CFAP410, CHAF1A, CHRD, CHRNE, CILK1, CLOCK, CLPX, COL19A1, COLQ, COPS3,
COPS5, COX6A2, CPEB3, CRBN, CRIP1, CRX, CRYBB2, CRYGA, CTRL, CUL2, CYB5R4, CYP20A1, DMC1, DNAJA2, DNAJC22, DRG1, EGLN2, EIF3J, EIF4EBP2, EIF5A2, ENY2, EPPIN, ERBB3, ETV3, EXO5,
FAM182B, FAM90A1, FBXL4, FGF16, FGF8, FLJ11710, FNDC8, FOXJ2, FRMD8, FXYD7, GABARAPL3, GATA2, GINS3, GLUD2, GOLGA2P5, GOLGA8G, GPR32, GRM7, GSK3A, GYG1, GYPB, GYPE, H2AC16, H2AC17, H2AP,
H3C1, H4C1, H4C4, HJURP, HMGN5, HNRNPDL, HNRNPU, HOXA6, HOXD12, HPCAL4, HTR1A, HTR7P1, IAPP, IDI2-AS1, IFNA2, IKZF2, IL3RA, INHA, INPP5K, INVS, IRAK4, IRGC, KANK3, KCNA2, KCNAB3,
KCND1, KLF8, KLHL20, KRT19P2, KRT36, KRT84, KRTAP5-9, LARGE1, LDAF1, LHX5, LIM2, LOC100130741, LOC257152, LOC729164, LRAT, LUC7L2, LYZL6, LZTR1, MAGEC2, MAL, MATR3, MBD2, MBNL1, MCM6, MLLT10,
MLYCD, MORF4L1, MRPL13, MRPS11, MSX2, MTMR8, MTNR1A, MYOZ3, NACA2, NCBP1, NCLN, NDUFA9, NDUFAF5, NECAB2, NMRK2, NMT1, NOL8, NOS1AP, NOX3, NPFF, NUDT7, NUP37, NUP50, OIP5, ONECUT1,
OPN1SW, OR2J3, OR3A2, OR3A3, OR7C1, ORC3, ORC5, OSGIN1, OTUD7B, P2RX2, PARPBP, PCDH1, PCDH11X, PCDHGA1, PCMT1, PGRMC1, PIAS2, PIK3C3, PISD, PITX3, PKMYT1, PLSCR2, PMS2P2, PNLIP, POLR2A,
POLR2D, POLR3G, POU6F1, PPARA, PREX2, PRKCH, PRKN, PRRG4, PRSS1, PSMD5, PTCH2, PWP1, QPCTL, RAD51, RAD51B, RANBP1, RASGRP2, RCC1L, RECQL4, RECQL5, RFC2, RFWD3, RGSL1, RHD, RIF1,
RMDN1, RMND5B, RNF14, RPL23AP7, RRH, RRS1, S100A5, SCN1B, SCN5A, SELL, SERINC3, SERPINA3, SFT2D2, SHMT1, SLC13A3, SLC25A16, SLC27A2, SLC2A11, SLC30A3, SLC34A1, SLITRK2, SMG6, SMIM2, SPATA1, SPHK2,
SPRYD7, SSTR5, ST3GAL4, STK38, TAOK2, TAS2R8, TBL1Y, THOC5, TMED10, TMEM109, TMEM242, TMEM248, TNFSF11, TOMM70, TONSL, TOP3A, TPI1, TPT1P8, TRIM17, TRIM52, TRMO, TSPAN2, TSR1, TUBA3C, TUG1,
TXNDC9, UBE2K, UBQLN3, UCP3, ULK2, UPF2, USP22, USP32, USP49, VAPB, VPS26C, XIAP, XPO4, YIPF1, YY2, ZCCHC14, ZCCHC4, ZCWPW1, ZNF484, ZNF550, ZNF613, ZNF639, ZNF710, ZSWIM8, ZZEF1

Gene list: JAK2 knockdown 96h HA1E
